Organism: Homo sapiens
Source: Harmonizome dataset Tahoe Therapeutics Tahoe 100M Perturbation Atlas
Set type: drug perturbation
Association: gene-drug perturbation associations by differential expression of gene following drug perturbation
Measurement: gene expression by RNA-seq

Increased expression (100):
HSP90B1, B2M, MT2A, PTMA, GAPDH, RPS6, RPS12, FTL, ENO1, RPL37A, TPT1, RPS13, RPS8, HLA-B, NDRG1, SFTPA2, AKAP9, EIF1, RPS21, RPLP1, HSPA5, CANX, FTH1, EIF2S2, ZC3HAV1,
RPLP2, RPL11, RPS3, IFITM3, RPS27A, NPM1, RPS19, SQSTM1, SERPINE1, RPL23, WSB1, LDHA, RPL19, IFI6, RPL12, CALR, RPS27, IFITM1, PTP4A2, KMT2E, HM13, EEF2, ISG15, RPL13A, MORF4L2,
MARCKS, P4HB, ADM, SLC2A1, SCD, UBC, FNDC3B, DSCAM, CTSA, RPL31, PGK1, RPL26, HLA-A, APLP2, HNRNPA2B1, MAP4K4, RPL37, YBX1, RPL27, RPL28, GOLGA4, RPS25, DDIT4, MDM2, RPL10A,
ACBD3, VEGFA, RPL7, PDIA3, MTDH, WNK1, GARS1, PCBP2, PMAIP1, SEC31A, TAX1BP1, COPB1, NCOR2, TGM2, S100A9, RPL35, BHLHE40, TMSB10, PKM, HYOU1, DENND4C, RPS23, IFI27, RPL30, RPS16

Decreased expression (100):
- CD55 (CD55 molecule (Cromer blood group))
- IL1RAPL1 (interleukin 1 receptor accessory protein like 1)
- DPYD (dihydropyrimidine dehydrogenase)
- MTSS1 (MTSS I-BAR domain containing 1)
- PDE4D (phosphodiesterase 4D)
- LMO7 (LIM domain 7)
- FLNB (filamin B)
- RAI14 (retinoic acid induced 14)
- SULF1 (sulfatase 1)
- TRIO (trio Rho guanine nucleotide exchange factor)
- PALLD (palladin, cytoskeletal associated protein)
- AOPEP (aminopeptidase O (putative))
- FOXO1 (forkhead box O1)
- SLC35F3 (solute carrier family 35 member F3)
- ABI3BP (ABI family member 3 binding protein)
- PDLIM5 (PDZ and LIM domain 5)
- PHLDB2 (pleckstrin homology like domain family B member 2)
- ITGA2 (integrin subunit alpha 2)
- HSPG2 (heparan sulfate proteoglycan 2)
- ZEB1 (zinc finger E-box binding homeobox 1)
- SMYD3 (SET and MYND domain containing 3)
- BCAR3 (BCAR3 adaptor protein, NSP family member)
- MECOM (MDS1 and EVI1 complex locus)
- MBNL1 (muscleblind like splicing regulator 1)
- RABGAP1L (RAB GTPase activating protein 1 like)
- FOXP1 (forkhead box P1)
- TIMP3 (TIMP metallopeptidase inhibitor 3)
- KCNMA1 (potassium calcium-activated channel subfamily M alpha 1)
- DOK5 (docking protein 5)
- ST3GAL6 (ST3 beta-galactoside alpha-2,3-sialyltransferase 6)
- PSD3 (pleckstrin and Sec7 domain containing 3)
- ITGA6 (integrin subunit alpha 6)
- CD44 (CD44 molecule (IN blood group))
- HDAC9 (histone deacetylase 9)
- JMJD1C (jumonji domain containing 1C)
- HSP90AA1 (heat shock protein 90 alpha family class A member 1)
- EXOC4 (exocyst complex component 4)
- UTRN (utrophin)
- PALM2AKAP2 (PALM2 and AKAP2 fusion)
- ITGBL1 (integrin subunit beta like 1)
- ADAMTS6 (ADAM metallopeptidase with thrombospondin type 1 motif 6)
- DDX60L (DExD/H-box 60 like)
- MACF1 (microtubule actin crosslinking factor 1)
- DOCK4 (dedicator of cytokinesis 4)
- CDH11 (cadherin 11)
- SULF2 (sulfatase 2)
- DOCK9 (dedicator of cytokinesis 9)
- RNF217 (ring finger protein 217)
- MEIS2 (Meis homeobox 2)
- RASAL2 (RAS protein activator like 2)
- ATP2B4 (ATPase plasma membrane Ca2+ transporting 4)
- C4BPB (complement component 4 binding protein beta)
- PTK2 (protein tyrosine kinase 2)
- NRG1 (neuregulin 1)
- SAMD9 (sterile alpha motif domain containing 9)
- AMOTL1 (angiomotin like 1)
- CAMK2D (calcium/calmodulin dependent protein kinase II delta)
- SOX5 (SRY-box transcription factor 5)
- ARHGAP29 (Rho GTPase activating protein 29)
- MAML2 (mastermind like transcriptional coactivator 2)
- PODXL (podocalyxin like)
- HMGA2 (high mobility group AT-hook 2)
- COL4A5 (collagen type IV alpha 5 chain)
- EPB41L1 (erythrocyte membrane protein band 4.1 like 1)
- DGKH (diacylglycerol kinase eta)
- MYOF (myoferlin)
- NHS (NHS actin remodeling regulator)
- HIVEP3 (HIVEP zinc finger 3)
- CALB1 (calbindin 1)
- ARHGAP18 (Rho GTPase activating protein 18)
- KLF5 (KLF transcription factor 5)
- ANO1 (anoctamin 1)
- TSC22D1 (TSC22 domain family member 1)
- HSD17B2 (hydroxysteroid 17-beta dehydrogenase 2)
- TBC1D22A (TBC1 domain family member 22A)
- EIF4G3 (eukaryotic translation initiation factor 4 gamma 3)
- CNTNAP3 (contactin associated protein family member 3)
- OSBPL6 (oxysterol binding protein like 6)
- CDK6 (cyclin dependent kinase 6)
- CAV1 (caveolin 1)
- PCDH9 (protocadherin 9)
- EGFR (epidermal growth factor receptor)
- MTAP (methylthioadenosine phosphorylase)
- OSMR (oncostatin M receptor)
- TENM4 (teneurin transmembrane protein 4)
- THSD4 (thrombospondin type 1 domain containing 4)
- NEK7 (NIMA related kinase 7)
- IMMP2L (inner mitochondrial membrane peptidase subunit 2)
- KCTD12 (potassium channel tetramerization domain containing 12)
- AKAP13 (A-kinase anchoring protein 13)
- KIAA1671 (KIAA1671)
- BMAL2 (basic helix-loop-helix ARNT like 2)
- PTPRB (protein tyrosine phosphatase receptor type B)
- RAD51B (RAD51 paralog B)
- CRIM1 (cysteine rich transmembrane BMP regulator 1)
- AHNAK (AHNAK nucleoprotein)
- ASAP2 (ArfGAP with SH3 domain, ankyrin repeat and PH domain 2)
- PYGL (glycogen phosphorylase L)
- ATG7 (autophagy related 7)
- DCBLD2 (discoidin, CUB and LCCL domain containing 2)

Gene set: LJI308_Hs 766T
LJI308 perturbation in Hs 766T cell line (Tahoe Therapeutics)
